Set: CRCGN017_MCF10A.TP53.M_24H:H07
Species: Homo sapiens
Database: Harmonizome dataset Carcinogenome Chemical Perturbation Carcinogenicity Signatures
Description: p-rosaniline.hcl 100.97 um perturbation at 24 h in MCF10A.TP53.M (Carcinogenome)
Set type: small molecule perturbation
Association: gene-small molecule perturbation associations by differential expression of gene following small molecule perturbation
Measurement: gene expression by L1000 assay

Increased expression (1000):
MAMLD1 HMOX1 PHKG2 BTK PAF1 EML3 FCHO1 RAP1GAP ICAM5 QPCTL CHIC2 SSBP3 GJB4 CDK19 GRIN2A UBQLN2 CEACAM4 PLGLB2 CABP5 NOSIP KCNE2 AANAT H2BC6 ANKRD37 ZNF225
NAA60 OR10J1 TIMP2 PRKCE CNGA1 RAB11FIP2 LUZP4 AIPL1 CIRSR SYNGR4 KCNJ10 SPDEF RCVRN GSTM2 GDI1 MAFG PDE1B AQP2 CIAO3 PCDHGA11 CRYBA4 SLC30A1 SLC28A3 GRPR SIRT1
CHRM2 LIN37 NXF3 MCOLN1 BTNL2 ZNF701 ARHGEF2 BMP10 H2BC17 AMH ARID5B CETN1 NHLH1 LPA MLLT1 ZCCHC2 NEUROG3 DGKG KCNK1 SH3TC2 EIF2B4 SCN4A TERT SLC5A2 ADAM21
TRPC7 DNAI4 FETUB TSPO2 COLQ STAP2 LOC102724652 SLC38A7 GUCY2F H2BC21 BEST2 RASL10A OR2C1 DNMT3A TLL2 NRDE2 CNMD KCND1 RDH16 LHX3 TWNK AFM ITFG1 NEUROG2 CYSLTR2
FST STK10 CELA2B TRPV5 SLC38A12 PODNL1 TREML2 INHBC ABCD1 OXT MIER2 GPR21 EYA2 FSHR SART1 LOC128966586 CHRM5 DRD1 PRSS50 BFSP2 FAABTP PRR14 OR2S2 TLX2 CAMKV
USP29 PTPN21 KLF15 P2RY4 OR2H1 MAGEC3 ANKRD10 PPP1R13B BICRA ITIH1 SOX21 ZNF549 RNASE12 H2BC3 IFNA21 APOBR OSR2 CCDC71 CACNA1E DAO NPY4R2 GABRQ FRMD1 CACNG2 GPR68
KLK14 SERPINA6 PLA2G2E PF4V1 GTPBP10 NPFF ZNF235 TBCEL ATOH1 HOXA3 GFRA4 MASP1 SAFB2 SIGLEC9 ADTRP HAPLN2 ZBTB5 MAPK4 CSF1 PMAIP1 NEU3 FOXD3 MIMS2 CEP41 PRAMEF10
PHEX SPMAP2 RPA4 FRAT1 DOT1L SPINT4 CPLANE2 OR10H3 IQSEC2 C2CD2L KRTAP2-3 NTN1 ITIH4 PAX8 PYHIN1 ERO1B HTR1B ZBTB39 MTMR10 FSCN2 PRKG1 LRIT1 PLA2G2F CLEC4M PPIL6
EMC10 CHRM4 FGF16 ANKRD11 SLC1A7 CRYGB GFM1 OR11A1 TULP1 PLEKHM2 FARP2 RNF122 KDM7A OR1E1 SQSTM1 OMP MYBL1 DMWD SAP25 CLDN14 HTR3B TCP10L HOXB8 CD3E GCNT4
GNGT2 HOXC11 ACR ZNF778 GJA3 SSTR4 KDM6B NFKBIB PLA2G7 ZNF132 KIF24 CALCOCO1 PDYN OR1A2 MTSS2 SH2D3C SCN8A ADAMTS12 MAGIX ZNF682 SLC22A1 ANKRD44 SLC2A4 THRB ARHGEF18
CYSLTR1 NPBWR2 DGKI RPS6KA6 CCKAR EXTL1 OCM2 COL19A1 IL1RAPL2 GALR2 OVOL3 VCPIP1 GALR3 ZNHIT2 NTN3 KLC3 DUSP21 HABP2 GRIK3 CCDC33 SPSB3 TTC21B DNALI1 SHOX SOX10
OTOR BRS3 PDE6H KATNIP TNFRSF10D KCNV2 CAPN11 AIFM2 CDH9 ADAMTS2 DRP2 TAS2R4 ARL4C B3GALT5 MTM1 AMHR2 CCR1 HTR1A HOXC5 TREH WDTC1 RAPGEF3 P2RX6 E2F2 MC3R
RMC1 LEFTY1 PIP5K1C NPVF APOL5 OR1D4 AIRIM UMOD GNAT2 MAPK8 CHAC1 NT5E MLNR HAO1 LGALS13 KCNJ9 SLC66A3 RGPD1 TACR3 ST8SIA2 APOE CDON CRYGA AGAP2 CFAP46
EMX1 DRD5 POU3F3 TBC1D17 TET3 PFKFB1 OR2J3 EMSY CHKA CD72 CRYBB1 PSPN TAS2R13 NPHP1 WRNIP1 ADAM29 PLEKHF1 STK38 COLEC10 SLC9A3 CACNA1C CRX PGR NSUN7 RNF103
GRM5 CAMTA2 GP6 ZNF345 ZFP91 ZBTB3 TTC22 ADM2 ATXN3L PPARGC1B STIMATE VPS50 BACH2 ZNF154 ZNF75D PITPNM3 HGFAC KIAA0319L ZNF343 CDH20 RXFP3 MS4A3 WDR55 GPR3 TRIB1
PHACTR1 KCNA1 EFNB3 MYO3A GNAT1 DCSTAMP BLK GYS2 SPSB1 NCF4 RUBCNL CSPP1 MECP2 FUT1 IMPG2 PCDHGA8 HROB BMP3 CIBAR1 KISS1 H2AC4 SLC8A2 PPP4R4 CYP2C19 CDX4
ZNF771 CEBPE CDADC1 AGTR2 MAPK7 NPAP1 TMEM223 CLDN17 CHRNB4 PCDHB8 PTTG2 WNT5B SLC4A5 POU6F2 SRCAP AOC2 CLXN TPSD1 USH2A SCGB2A2 H4C7 CHST4 PAX7 C2CD3 MMP15
NMUR1 KRTAP5-3 CA8 OR2B6 BMP15 MAP2K3 OR5I1 NR5A1 VAV1 AMELX RBMY1J CLCN7 KIAA1614 TEX12 MCHR1 SEC14L5 IFT54 PLAAT4 ZBTB17 RIPK1 OR1G1 GRIN2B TAAR5 GPR75 TMEM156
FGF5 KCNB1 MOCS1 TRHR VGLL1 GNGT1 PAX4 PPEF2 GPRC5D PRH1-TAS2R14 MC5R MMP27 TMEM143 SLCO4A1 GPLD1 LY6G5C PCDHGB5 GPR25 RFPL1 PALM GPR6 POM121L2 KDM4B GJA5 DBF4B
TMEM158 ZNF80 ACSM3 GRIK4 KCNA10 OR1D2 FGF6 CCDC9 H1-1 NCR1 CIITA ICAM1 TNFRSF11A GSC2 C2CD2 OR10H2 PI4K2A H2BC11 IFNA5 SCN1B ERN1 TDRD12 IKBKE UGT2B15 CTF1
PACC1 SIGLEC8 GCM1 GUCY1A2 IL25 LMBR1L SDF2 IL19 PDE6A CNNM2 CRB1 EFNA2 CRHBP KCNJ1 TAS2R10 ADGRG3 SIRT4 CDY1 PRR36 KCNJ4 TRIM46 UCN PIGL TICAM1 PPM1E
CNPY3-GNMT PRDM9 NGF PCDHGA1 KRT12 KCNAB1 ABCD2 SLC26A1 HSPB3 CCL20 SSTR1 KCNH1 NTNG2 KCNIP2 CLTCL1 PRICKLE3 TSSK1B ZNF507 CA7 UGT2B10 SSTR2 TAF6L TEX28 H2AP SPATA6L
LOC124900193 GABRA4 HECW1 GJC2 WNT1 ADAM11 AKAP5 BCORL1 ZNF654 JPH3 SPATA2L CD101 DIPK2B LOC124906280 PCDHA6 GMPR ATP6V0B PDE7B ANP32D RBP4 OXTR CLK3 OR2W1 ZNF81 ATOSB
BRSK2 KCTD13 TLR6 UBQLN3 TSSK2 CNTN2 MS4A5 TAF4B FRMPD1 TAS2R9 POU4F3 ONECUT1 IFNW1 PLEKHO2 RAB20 ST8SIA3 ATP8B3 SCRT1 DIPK1A SOX3 ZNF667 TP73 MACO1 CASR ASCL3
S1PR2 RASA4B TDRKH PSG5 TBR1 ADAMTS9 SEMA7A MEF2B UVRAG PLSCR2 KCNJ14 FOXG1 GCC1 CCDC177 SPIN2A ZNF500 CEBPG SLC6A7 SYNPO2 E4F1 MTNR1A ARPIN-AP3S2 XIAP GCM2 DNAH2
TULP2 OPRPN IL1B VTCN1 OR3A3 HCRTR1 SWAP70 MMAB DNAJB9 CAB39L NEUROG1 TKTL1 NPC1L1 EGF TAS2R3 GML FOXC2 UTP14A IFNA1 HTR1D DGKB ANGPTL8 TSNAXIP1 VENTX DLGAP4
CBX8 AGPAT4 GPATCH3 KIR2DS2 PRAMEF13 KRT83 GFOD1 FLRT1 EVL CCR8 PDXDC1 OR2J2 ZNF263 RBM41 OCA2 GRK4 CPSF4 SLC22A13 DRD3 CACNG1 WNT2 CBARP TLX3 ABCA1 SLC38A2
RHBDF1 MGAM2 TEX14 CHST5 HHLA1 MRLN CHRNA6 LOC107987479 SERPINA4 INSRR SLC16A8 GPR132 ZNF674 APOF FEZF2 TAS2R1 B3GALT1 PLEKHH3 ANO3 PIGR RNF113A TUT1 DOC2A ZNF764 ZNF471
PSG6 CLEC5A ROCK2 NGRN SERTAD3 PON1 TNFRSF11B PCDHB1 FGFR4 RFX3 ADGB HAND2 IL22 XCR1 KLHL21 NEUROD4 BAAT ZNF780B ESS2 TRPM2 GDAP2 DLX5 OTC EFR3B TAF5
ZNF222 SYN1 TESK1 ADM ADCY10 S1PR5 FYN LEP TMEM8B GALNT8 UBE2G1 PROP1 CCL7 CRHR2 EFHD1 IFNA8 GUCA1B KLRG1 IMPG1 RUNX1T1 ZXDA LINC02854 TNFRSF17 FBXW10B PNOC
IL36R TAS2R8 LUC7L SRY GDF3 GPR176 OR2B2 GRAP2 SSTR3 PCDHGA10 PDE12 ANO2 IL9R CHRNB3 VGLL4 ZBTB44 BSDC1 UPK2 DCC ZNF385D CES3 KRT35 SLC5A3 ENAH GPER1
ACOXL RNASEL SIRT6 HOXD12 ANGPTL2 MYL9 PACS1 KCNH6 ADAMTS6 GPR173 ADRA1A MAP4K2 SLC17A4 PGK2 SLC34A1 GPR15 MIIP TASL PDHA2 C8G OXSR1 PAPOLG RAB40A A4GNT HSD17B6
AP4E1 AIRE KIF25 HOXD3 OPRD1 AGRP NFATC4 RRAGC SGPP2 IL13 ZFTA SOX14 GPR50 HTR6 EMILIN2 GPRIN2 GPRIN1 COL9A2 ARHGEF38 CHD6 IFNAR1 PSORS1C1 GJA9 DIS3 DDN
GRM6 IFNA16 SERPINI2 RHCE LONRF3 KIR2DL4 TAS2R7 ITGB7 SLC66A2 ACTN3 SLC6A5 PRKCG LFNG CFAP43 ADAM30 STXBP5L LOC100996750 LRRK1 IFNA10 CTIF CCDC144A ITGAX IL1RAPL1 NOX3 TSBP1
RLF TLN1 CA6 AVPR1A FOXB1 GHRH GNG13 HPGDS NMBR ADRA1B TRPM6 WNT3 MAP1LC3B RFX1 IPO13 GLRA3 WIPI1 GRM7 TFEB ASPHD1 DMD SEMA6B SCGB1D2 SNED1 H3C7
PRKRIP1 B3GALT4 OVGP1 CLEC4E DUSP8 ZNF362 CNGB1 GRID2 CAPN9 TCP11 ZNF492 ADCYAP1 ZNF221 CELF3 RBPJL COL8A2 GJB1 FCRLB PAX1 DAPP1 GNB1L PREX2 GNRH1 PCDHGA9 KLF11
GRK1 TXNRD1 ADGRB1 MUC3B CHIT1 JCAD KNL1 SLC30A4 OR3A1 FAM135A TRIM66 EDA GPATCH2L RAD21L1 KRT36 SPICE1 ZBTB22 HOOK3 THPO OR7E24 MOGAT3 DFFA CCDC88C WNT16 ZNF585B
AGBL2 SLC36A1 DLGAP2 PCDHA2 RAP2A RDH5 CELSR3 IFT22 PAX3 NRL ETV3 SPEF1 ZNF440 RHEX TXNL4B EXOC6B XDH H2AC7 COQ8B LRRN2 F13B TBL2 KLHL18 TMEM212 CHD9NB
ABL2 BANP RTN2 ADAM2 PURG DLX2 CAMK2A ZNF550 CCDC40 TNFSF11 DPF1 PCDHA10 STEEP1 MOSPD1 RTL8A KIR3DL1 FOXH1 KCNB2 SLC9A2 HDAC5 CACNA1G BRD1 GMEB2 CNGA3 PPP1R15A
CYTH2 GAD2 WNT6 FOXL2 ADCYAP1R1 FRMD4A SLC13A4 GAS6 CXCL3 EDA2R PRDM14 LATS1 CSRNP2 TNFSF8 ZNF407 CBFA2T3 GNB3 KIAA0408 ZNF34 TCL1A LIM2 CHRNA10 SNIP1 PIAS4 ST3GAL5

Decreased expression (1000):
C1QBP, PSMG1, MRPL12, MRPS16, HMGCS1, HDAC2, TARBP1, UQCR10, SDHB, DHRS7, OXCT1, FABP5, PCBD1, ENOPH1, LDHD, MSMO1, CRTAP, HSPA8, ANXA2, ANXA7, INTS3, CHMP4B, ODAM, CCNC, SH3D19,
NIPSNAP1, MCM6, PYGL, MRPS7, UBE3C, ECD, NME4, PSMD3, ANO10, C2CD5, HSPE1, OXA1L, MRPL3, DCK, NME1, SELENOW, DNAJC15, MDH1, SCYL3, SSBP1, ARPC1A, PARP1, TCTA, NEDD8, NUP133,
PCNA, IMMT, POLE2, GTF2A2, SNRNP25, HPRT1, SLC25A46, BLVRA, IFITM3, ANXA3, TIMM9, IARS2, DERA, ITGAE, FKBP3, DNAJC9, DDX1, ATP5PF, COQ3, SUCLG2, TMEM109, PSMA3, FASTKD3, TARS1, STMN1,
SLC30A9, HOXA5, NIT2, MRPL19, PSMD14, CYREN, NUDT9, TXNDC9, MRPS33, ATP5MC3, BZW2, TMEM50A, PPA2, ARFIP2, SELENOT, RTCB, IBTK, CSE1L, TMCO1, NDUFA8, SAMM50, IDI1, DCPS, NLRP2B, CLTC,
RPA3, GRSF1, RAN, PCCB, SRSF3, JPT1, GSTA4, NAE1, IARS1, PSME1, CPNE3, MRPL16, U2SURP, SLC9B2, RMDN1, GYS1, ATP5PD, SESN1, EZH2, TRMT5, TSPAN6, SNRPD3, SKIC8, XRCC5, CCT4,
SKIC2, ORMDL2, TTC27, CENPX, SLIRP, RTRAF, NUP54, S100A2, UBA3, XPO1, MRPL17, CCT5, SNRPE, TRAPPC4, THYN1, SEC61A1, COA3, LSM4, LY6D, MRPS35, TUBB6, GALE, ELOVL6, GINS2, IPO4,
LRRC40, FBXL5, GLOD4, ATP5F1C, ZNF32, COX6C, SUPT16H, UBE2NL, TMEM267, NDUFA10, ADH5, PRMT5, NMI, ERH, SPRR1B, SCCPDH, MLH1, PFAS, KRT14, GOT2, ABCE1, EXD2, HSDL2, UBE2N, CD34,
YME1L1, LAMTOR2, GCSH, FXN, SNRPF, PSMA4, NDUFS1, ASCC3, UQCRQ, POLR3K, POP5, MCM5, MAP3K6, KIAA0586, PAIP1, MTHFD1, NFU1, PSIP1, COQ2, ZWILCH, CCT6A, FN3KRP, GNB2, MRPL42, PEX3,
DDX46, RWDD1, GNPAT, SYPL1, ATP5MC1, CASC3, EAPP, PRELID3B, MRPL46, CENPS-CORT, JAK1, TIMM8B, TOM1L1, IMPA2, PSMD1, GALNT11, CBR1, DLAT, SNUPN, SUB1, BCS1L, VANGL1, ACY1, MLLT11, METTL18,
TRIP13, TP53, IFITM2, MAD2L1, RGS2, DUT, MOAP1, HSD17B10, EPRS1, MAPK13, DNM1L, CCT7, CCNB2, CYP51A1, SMYD2, BZW1, ADSL, NCAPG2, SDHD, SRPRB, COPS4, CBX1, NUTF2, GLO1, BEX3,
SNRPG, PLGRKT, TMEM14A, PRMT3, TRMT61B, WDR1, MGST2, PTCD3, PFKP, RPL36AL, SRSF2, VPS45, INTS12, GTF2H5, DHCR7, HNRNPA3, HNRNPA2B1, HNRNPK, POLR2F, TSEN2, LRIG1, CRYZ, SNX24, DENR, TIPIN,
ACTR6, BTN3A2, SETMAR, PDHB, PIGH, PRPS2, SLC17A6, HDGFL3, IDE, RUSC1, USP14, RBKS, SDR39U1, CYB5A, BMAL2, TFB1M, HARS1, EXOSC8, NAP1L4, UBB, FDFT1, FPGS, PPIC, QDPR, UBA5,
LAGE3, NPY, PMPCA, HNRNPD, CPVL, KDM1A, NDUFB2, PSMD8, ESD, CTSL, USP1, SAE1, FBXL4, PTS, REXO2, ATP5MJ, COCH, CDKN3, RBMX, UBE2M, XPNPEP1, HACD3, TSPYL1, THOC7, RANBP6,
UAP1, APOO, SLC25A11, SLC39A4, ATP5PB, COX7C, UBE4A, TSPYL4, ABHD10, POLA1, MYCBP, MPZL1, VDAC3, NDUFB6, MRPL58, NUP205, SRRD, VTA1, PPP1CA, STAC, VRK1, PNPO, TMX1, EXOC1, NCKAP1,
VBP1, NEFH, TOMM6, MNAT1, PMF1-BGLAP, AKR1B10, HNRNPDL, HMGN1, GTF2E2, HEATR3, NDN, LRPPRC, BRIX1, HADH, COX17, SLC35A3, GUF1, TOMM22, NELFCD, SPRR1A, CETN3, SRP54, ATIC, STOML2, NQO2,
ABITRAM, FASTKD1, PDSS1, ZNF83, LXN, RWDD2A, PCDHB16, TIA1, DLGAP5, AKR7A2, DYNC1I2, NDUFB3, MTX2, OLA1, CLCA2, SDHC, BBS4, TIMM23, ACP6, DDIT4, S100A14, ARFGAP2, CLNS1A, CDC123, GNG10,
PHB1, HSD17B7, MXRA7, REEP5, IDH1, HSD17B11, LGALS3BP, GATD3, PFDN1, POLA2, SNRPD2, ACOD1, HMGN2, CHEK2, RSU1, RIDA, SCFD1, LSM2, ASF1B, NPLOC4, ARL6IP5, MRPS27, COMMD8, SRSF6, UCHL5,
PMS1, DYNC1H1, NNT, PKIA, MOCS2, AKT1, PPP4R1, CST3, EMID1, CCNG1, TRA2B, ATP5PO, MCM3, KRR1, HIGD1A, RDH11, TMPRSS11D, PRDX4, EPHX3, IQGAP2, SLC25A2, BATF3, UBR7, RNASEH2A, SKP1,
FAH, RFC4, DGUOK, UBE2K, NIPSNAP2, COQ9, MTRR, MFF, RPL26L1, PAFAH1B3, PRKDC, NUP155, ADCY7, PUS1, ANAPC5, MEMO1, GET3, PGM3, ORC3, AACS, RAI1, MCM9, MRPL23, TTK, MPHOSPH10,
PITPNB, WDR70, ZDHHC24, AP2M1, RRM1, MACF1, PROCR, RPH3A, DHX29, LSM3, WDR12, MAGED1, PRCP, HSPB1, DNMT3B, P4HA2, INTS14, SLC41A3, SET, CTSH, DYNLT3, PRPSAP2, TM4SF1, GATB, DHRS11,
DCTN6, SKIC3, SRP9, BST2, ZDHHC6, DNAJC24, SEMA4D, ANOS1, SPARC, HOXA7, KDELR3, CCNA2, MEOX2, LRBA, KLF2, COX16, CYCS, LDLR, ACOT7, YWHAH, G6PC3, DEK, ERG28, PCYT2, EIF2B1,
GYG1, NAT10, LCMT2, NDUFB1, PEX7, BACE2, TIMM10B, MRPS30, MRPS22, SIGMAR1, VOPP1, MRS2, PEX10, CIRBP, GPD1L, TMEM106C, TUBA1B, GFUS, EIF4E, DSN1, ACTR10, MRPS14, HAUS4, GPHRA, SEC61G,
LANCL1, ALDH18A1, RBBP4, DDX50, TMED3, TOMM34, LYPLA1, NCOA4, CD58, ERMP1, UROS, PON2, PHF11, NUP37, CTSC, PXMP2, CAB39, MPPE1, TRIM9, TSPAN13, SPTLC1, UNG, TRIP6, NDUFB7, SERPINB3,
PPARG, ICAM3, CPPED1, INPP5F, FER, LYRM2, COPS5, PRKAG1, HSPD1, CSTF3, TJP2, PLS1, AFG3L2, EDAR, WSB2, FANCI, CNIH1, ACTG1, DPM2, LAMA2, ALDH9A1, ADAMTSL3, PSMB8, MSRB1, MAGED4B,
DHRS4, COX5A, NPR2, STK25, ALDH3A1, IFT57, SRSF9, UFL1, PLSCR1, SDHAF3, ANP32E, ACSL3, PGAM4, ARMCX5, ALDH1A3, DDTL, CAPNS1, HLTF, EDF1, PSMB5, STX10, YWHAB, CH25H, TMEM165, GFPT1,
CCL13, UTP20, RARRES1, SLC2A6, PSMB4, MYC, RMI1, HOPX, TM9SF2, CUTC, LAPTM4B, HDDC2, DECR2, PSMD5, ATP13A2, EBNA1BP2, GET1, MRPL33, PPP1CB, MGAT4A, NDFIP1, RFK, IDH3A, MARCHF7, H2AZ1,
URM1, NCAPD3, ZNF761, SLURP1, GADD45GIP1, MTREX, BLMH, NUBPL, BCKDHB, TEFM, HSD17B12, CDK2AP1, TRMT11, UBA2, CDC42SE1, TENT5A, SOX15, POMP, SEPTIN8, SLC2A4RG, SRFBP1, SELENOF, MTG1, TMPRSS11E, RUVBL2,
PRDX1, PRPF4, SPRR2B, CDCA4, MRPL15, PDHA1, SLC35B1, PEX19, RPP30, DROSHA, ZKSCAN2, SQLE, PSMB7, ECHDC1, PBK, MYL12B, PAXIP1, WDR83OS, PIGK, CCT3, TRAPPC12, AMDHD2, CDCA3, FUS, PDCD10,
LMBRD1, THTPA, SNU13, ACTA2, APEH, RPS10, WDR43, RNF103-CHMP3, CRH, COX7A2, SERBP1, SH3GLB2, RPP40, POLR1A, PITRM1, PRMT1, SPCS1, INSIG1, B2M, SNX10, ITGB1BP1, COQ4, ALDOC, MATR3, TMEM168,
ZWINT, GNAS, KRT6A, FOXF1, SOAT1, MRPL39, EIPR1, MCM7, SERPINB4, NOL8, TOP2A, MKRN2, ELAVL1, ACYP1, COL4A1, SRP72, SYNGR3, SLC16A4, DTYMK, GGH, SNX3, SMARCD3, ACACA, CAPRIN1, PTBP3,
ATG5, DSG2, KIF20A, IFT52, DMXL1, RABL3, ISCU, POLD4, BAG2, SORD, SMAP1, PCTP, LANCL2, TTC1, NDUFA7, FIS1, CAAP1, VPS28, MYL6B, POT1, TRIM32, RPS4X, NPM1, SEC23IP, RPS6KC1,
CD151, ARHGAP10, KARS1, TM9SF1, AKR1B1, PLCB3, SNRPA1, TRIM44, DYNLL1, RPN2, SNX17, PHYH, HEATR1, HNRNPF, COPB1, MCM4, SYNCRIP, VKORC1, GOLM1, CARTPT, TMEM208, ATP5MF, CGREF1, DUS1L, RPS3A,
HAT1, ABCF3, DAD1, UXT, PARP2, SC5D, TFB2M, DONSON, PIR, APPL1, ETFB, COL4A2, DMAC2L, PCNP, TMEM147, HINT1, MPDU1, FGFBP1, QTMAN, SRSF7, SERPINB6, SH3TC1, RLIG1, CTPS1, HAX1,
RABEPK, EEF1A1, ACADM, HADHB, KRT16, BAG3, FSCN1, GOLPH3, PARL, UBE2V2, DPYSL2, MICU2, EPHB2, UQCRC2, CCDC90B, ECH1, BCLAF1, LAD1, CDC6, NDUFA3, NDUFAF3, SACS, MAN2B2, SPTSSA, HMGN3,
COG2, HERC6, CYTL1, CLUH, GCFC2, ATP5IF1, PRSS2, NDUFS3, LOC124908558, PLEK2, ATP2C1, TTC19, PDCD6, STXBP1, GPC3, DMAC2, GSTP1, PSMA6, NHP2, HNRNPR, UQCRFS1, UBP1, PAQR3, B4GAT1, GTPBP8,
PPIA, ANAPC1, PITX2, IPO5, URI1, MCTS1, SULT2B1, CHMP6, C1GALT1, ACTL6A, KIF23, THEM6, RAD23B, DECR1, PSMD6, BCKDK, SRMS, BOLA1, SMYD5, TMED7, MGP, PES1, TMEM100, PGM1, ABLIM1,
MPHOSPH6, TMEM135, DARS1, SLC25A16, PPA1, LGALS1, NDUFS8, KANSL1, DNAJB1, RPP25, DENND2D, RPS18, NSDHL, ARL5A, ANKRD17, PRAF2, VDAC1, TRIP4, MRPL9, SELL, ITM2A, CLASP2, SCGB1D1, ANP32A, AP5M1,
PITX1, IFRD2, COX11, TMEM185B, PTMA, APH1A, FBXW2, PPP2R1A, REEP1, ADAR, SPAG16, NUP210, PIGP, LINC02762, MSH2, TGFBR2, PSMD12, TMEM9B, DCTD, RBM12, NRIP3, COX5B, NDUFC1, KBTBD11, ACSF2,
SLC37A4, FERMT1, LTN1, SPARCL1, TUSC3, NDUFB4, HMGB1, SOAT2, FABP4, ARF1, RWDD2B, NECAB3, ABHD2, DHX15, ATP5F1E, SKAP2, RBBP7, RPL41, FNBP1, TMEM126B, TAF9B, CYP20A1, CENPU, GCDH, TCP1,
FLOT2, RYK, FAHD2A, HACL2, ADI1, FAM216A, TOP2B, ITGB3BP, ANAPC15, HSPA4L, ATP5F1D, HMGCR, POLR2G, NDUFAB1, SORL1, CRYL1, S100A3, YWHAQ, NOL11, DNTTIP2, XRCC6, AIMP1, PGAP2, TMED2, GSTT1
